Gene list: Facilitates Cell-Derived Endocardial-Like Cardiac GSE93705 1
Species: Homo sapiens
Database: Enrichr library RNAseq Automatic GEO Signatures Human
Study: GSE93705
Set type: genes differentially expressed between conditions of a GEO RNA-seq study

Up-regulated or higher (250):
TEAD1 MICAL3 PIM1 ADGRL1 CXADR WNT2B ALDH1A2 NDRG4 LARP1 ZNF532 HIVEP2 FREM2 EFNA5 COL4A5 CUL7 LITAF WWC2 ZFAND3 MYRF ILF3 EGR1 FSTL1 C1orf198 ARHGEF35 PLXNB2
LAMA3 THY1 ZMIZ1 TYRO3 PLEKHG3 RAPGEFL1 MBP KRT18 ARHGAP28 LGALS3BP DCN ATP2A2 LDLR EP300 VPS33A GNAI1 FSIP2 PROS1 MYO18A DNAJC6 RRBP1 RHOQ PAK1 PHGDH SSBP3
CDH11 KANK2 ERMP1 DIP2C CXCL12 NOTCH2 COL3A1 PRKCI PKD1 ALDH3A2 SLC39A6 FRAS1 PLXNB1 ERRFI1 CD200 TIMP3 DICER1 IGF2BP1 DOCK7 MAN1C1 ADD3 ARID1A ANTXR1 UBQLN2 IL1R1
DHCR24 RIPOR1 CARHSP1 NYNRIN CCND2 RBM20 ACACA MYLK3 AGAP1 ZNF462 CDC42EP4 CCDC85C COL6A1 TRO YAP1 CTSD LONP1 NHERF1 GSE1 HCFC1 CCND1 ARMH4 CFAP251 PODXL DDR2
VLDLR FADS2 HIVEP3 SRRM2 POM121 TBX18 IGF2R P3H2 EZR MRS2 ULK2 ADAMTS3 CACHD1 C1S MAPK6 PCDHAC2 LRRC1 SULF1 SLC7A8 KLF13 NCOR2 DENND2B ITGB8 GATA6 VAV2
FRY MINDY2 DVL2 EPSTI1 AXIN2 FAM222B DRC11 ZNF618 RHOU KIF21A ACLY LMNB1 ST3GAL1 SDC4 IRS2 TTF2 SKP2 SCD RERE MAP9 PKP2 B4GALT4 MIEF1 LRRC47 ATXN2
SOX6 PBX1 KDM6B IGFBP2 YARS1 IFFO1 NCOA6 KIAA1217 PDZD2 DDR1 ZNRF3 KRT8 PLCE1 SLC20A1 KMT2D LIG3 STK39 CCDC69 TTLL7 NET1 RREB1 SERTAD2 SLC44A2 PCDH17 HOMER1
DOT1L LRATD2 LAMA1 STON1 ITGA8 PLXNA1 SEPTIN9 ANOS1 CD47 CFI DLG5 SSX2IP PPM1H DNAJB1 MTX3 SOCS3 SPINT2 CREBBP SLC2A3 SREBF2 DAPK1 AFDN DENND5B COL14A1 GTF3C1
SIK3 GLI3 MTCL2 EGFR TNRC18 NFIX ELAVL1 IL1RAP NREP SLC5A3 BACE1 SPECC1 SGK1 ANKRD11 C6orf132 IRF2BPL BACH1 ZNF516 TRIB1 CPEB4 ZNF655 GYPC NCR3LG1 DVL3 LGR4
ZNF703 OGDH FADS1 NEDD4L FOXO3 AARS1 AMOTL2 SUPT5H PCDHGB6 SPRY1 HEG1 PXK AP1G2 NOAZFP CRLS1 SPON2 USP53 STK17B SRCAP CLDN1 MECP2 HK2 ITGA3 MTND4P12 MAPK8IP3

Down-regulated or lower (250):
MTND1P23, CAPZA1, THBS1, DNAJC10, FLT1, TANK, MGAT4A, KTN1, AGPAT5, MTMR10, ST6GAL1, EFEMP1, BZW1, GRPEL2, COL13A1, ARHGEF28, NRG1, TGFBR2, ITGAV, PTPN12, NFE2L3, FGD4, PROCR, ARHGAP31, SGCB,
CTNNA1, GLIPR1, THSD7A, NRSN1, NAP1L1P1, SH2B3, PALMD, RPL26, TIE1, LIMS2, RPS10, RP11-382A20.3, SCD5, FRMD4B, TEK, JAM3, ENG, DOCK4, CALCRL, NRP1, GAPDH, UNC13B, MMRN1, LAMA4, HERC2P9,
EMCN, ZDHHC21, MTCO1P12, VOPP1, NMT2, RALA, SLC40A1, MECOM, JAG1, GNAI2, PNP, PRCP, MSN, RASA2, RPL6, FRYL, CYRIA, RSU1, SLC12A2, EEF1G, PRKCH, MAP2, CD59, CALD1, DIPK1B,
TGM2, SLC29A1, CCPG1, NOTCH4, TCF4, OLA1, MARCHF4, AC011043.1, BMP4, ATP8B1, SEC14L1, LTA4H, RPS15A, VWF, C2CD2, ATP1B3, TRIM4, CDC42BPA, RGS3, PDGFB, SAMD9, MYO6, PLCG2, CD93, MGARP,
BMPR2, ZBTB20, YPEL2, CNRIP1, MCTP1, ADGRF5, TIPE1, ST3GAL6, FLI1, GCOM1, LTBP2, ADAMTS6, VEPH1, DNASE1L1, RAPH1, MAOA, NRP2, MTCO1P40, UBE2E1, ANGPT2, CDK17, PCDH1, PLXND1, TACC1, TINAGL1,
CDH13, NLGN1, MTRNR2L8, PLEKHG1, CDC50A, AR, MET, CFLAR, KCTD12, MYOF, NCK1, TFPI, CNTNAP3B, CRIM1, NT5E, ART4, ECE1, ABCA6, ITGA5, SERPINE1, CFH, NTN4, PLSCR4, MMRN2, CTSZ,
MTND4P24, EDN1, RPS21, CPT1A, STAT1, LAP3, IL32, ESAM, TAGLN, NCOA4, ZEB1, PDE4D, GNG11, CCDC50, ABCA9, RANBP2, PCSK5, TNPO1, ZNF521, DNAJB4, DENND11, IGFBP7, EPAS1, PLA2G4C, SLFN12,
FGD5, C1orf115, BGN, PGF, PRSS23, ARHGAP29, CARD8, KRT7, WWTR1, FKBP1A, ANXA5, HECW2, CALM1, NFAT5, JAK1, ELK4, FRMD4A, CADPS2, S1PR1, PARP14, SCARF1, SAMD9L, PREX1, WARS1, MMP1,
RPL22, NFIB, S100A16, TMEM123, KIT, MCAM, SYPL1, HLA-E, LRRFIP1, ABLIM3, TRIM22, PECAM1, MYO5A, CCDC144BP, ATG10, FOXO1, NUCB2, HHIP, NCEH1, CCDC144A, ADGRL4, CNOT6L, SORBS2, RPL3, DDIT4,
CARD6, DKK1, CD34, TNFRSF10C, ANGPTL4, TLR4, L3MBTL3, ATP8A1, ELK3, SHROOM4, RALB, ARHGDIB, MGLL, TSPAN13, GLCE, HMCN1, ADSS2, CHIC2, ARHGAP18, SLC38A2, MTUS1, MERTK, LRRC8C, ARID4A, SSR3
